Organism: Homo sapiens
Source: Harmonizome dataset LINCS L1000 CMAP Chemical Perturbation Consensus Signatures
Set type: small molecule perturbation
Association: gene-small molecule associations by differential expression of gene following small molecule perturbation
Measurement: gene expression by L1000 assay

Increased expression (216):
NME1, DDX18, WNT16, TSN, PRELID3B, ERH, H2BC5, CDKN3, GNG12, INHBB, INSIG2, CNBP, CEP15, PTPRK, MAD2L1, CCDC68, GSR, NPY6RP, PPP1CB, TSPO, SNRPB2, BAALC, AIMP1, COTL1, UFM1,
UBA2, GGH, DSCC1, NRAS, MTARC2, CHPT1, HTRA1, HSBP1, GPD2, C1QBP, NUDT15, MPHOSPH6, CTNNB1, LOC202181, CNN3, ZNF395, PTP4A1, PGRMC1, NCBP2, ZNF614, MRPS28, SSB, GINS1, DDT, ABCD3,
LIN7C, PCNP, KRT12, LAPTM4A, NETO2, IMMT, TPD52, POU3F2, LYPLA1, ALDH3B2, GLOD4, FKBP1A, HLA-F-AS1, HADHB, ACTR2, KLHDC8A, DSTN, CIAO1, PLA2G5, CNGB3, SGCE, CRCP, AK2, UBE2NL, CADM4,
POLR2K, TYMS, UBA5, ADSL, GATM, EIF3M, RAB30, TAB2, SEC23IP, CDK1, ACTL6A, SLC50A1, NCKAP1, DDX3X, UBE2K, CGGBP1, ZNF23, MINAR1, NXT2, TM2D1, BCAP29, CCNC, ATP5F1C, LGALSL, MED6,
CAV2, ZFP30, TRIM9, RANBP1, FZD3, SRSF3, POLR3F, SSBP1, CALD1, HNRNPH1, RAN, SERBP1, SNRPD1, MTHFD2L, SDHC, CKS1B, ACTA2, NIP7, PRPF39, MIR600HG, F12, TOMM22, TIMM23, RNASEH2A, ARHGAP12,
PPAT, ATF6B, PAICS, RPL26, SNRPE, AK4, PROS1, SELENOF, GSTA1, SPTSSA, ACTR3, SNRPN, HNRNPK, GTF2A1, MYO1C, ZFHX4, RAD51C, PVR, ARL1, INSL3, SLC25A24, MT1HL1, EXT1, NAP1L1, KRT24,
KLK15, ZC3H15, CR2, PRDX3, MT3, SNRPF, CAPZA2, AMELY, MANBA, CYP17A1, KDELR2, SCARB2, SEC14L1P1, NXT1, BIRC5, TUBA1B, MCM4, UBE2E1, DNAJA2, HSPE1, PCNX4, FABP5, WASF1, FLT3LG, RPL23AP7,
PSMG1, LAMTOR3, MRPL13, SNX7, NDFIP1, POLR2F, PPCS, TRMT11, CMPK1, NSA2, ITGB3BP, KHK, STAM2, FASTKD3, BMPR1B, CLEC2D, YRDC, DARS1, SNX17, OPRPN, AP3S1, PRKAG2, SRGN, ATP4A, MYL12B,
CDHR5, UBE2V2, ABTB2, RBM3, TBC1D29P, PBK, NRG2, TAF7L, PMPCB, EYA2, APBB1IP, RARRES1, FAM114A1, IFT57, BBS10, KRT10

Decreased expression (212):
FSCN1, ZNF592, ZNF609, LPGAT1, SELP, F11R, URGCP, NEO1, ABCC5, PLEKHG3, HGFAC, RPRD2, CELA2B, TRIM27, CDK13, PSPC1, FAXDC2, TIMM17B, SIL1, ZFC3H1, SLC61A1, PLEKHO2, BRD3, MPIG6B, RCL1,
CYB5R1, HTR2B, ENDOG, NPY1R, GATA1, PPP2R2A, PIK3R4, RNF111, RPL4, ELF4, TAP2, STX6, MBOAT2, ZBTB7A, MAST4, MAEA, CSF2RB, AGTR2, FRAT2, EFNA1, FAM193A, CTDP1, ATF5, TULP3, RERE,
INS, EHMT2, RPLP0, POU6F1, KMT5B, PSME3IP1, PEX11B, PPP2R5D, RNF123, PI4KB, PLEKHA8P1, MVB12B, ACAD8, TMEM164, SALL2, MAN2A2, TACC2, CELF1, SLC48A1, STRADA, CCDC81, UVRAG, NFRKB, HIC2, COBLL1,
PGR, DYNLL1, PRUNE1, SLAMF8, CNMD, SETD1B, LIM2, DFFB, DRICH1, ACTR1A, PRSS1, GAREM1, ST14, CUX1, PHTF1, CEACAM3, FYCO1, LAMC2, PHIP, P2RY6, CUL7, MAGED1, CTRL, SLC44A4, C1orf35,
HERC1, TRIM8, REEP4, SMARCD1, TAP1, PLTP, HPS1, GTF3C1, FMOD, CLBA1, FKBP6, MPI, SEMA4A, ZBED1, PRDM10, ARID3A, TFCP2, TBC1D10B, NECTIN2, MYCL, TEKT2, ZSWIM1, CDH4, NKX2-1, NRDC,
CNNM2, NDE1, ST7, CHD8, NPRL2, TLE6, KCNC2, SLC38A10, SRCAP, ATG9A, MBD1, DGCR5, CAMKK2, CEP85, NFKBIL1, PIAS4, USP21, MTMR10, PIGZ, NPHP4, WDR59, ABCF3, DUSP7, NGRN, ARID3B,
NCOA6, IGF2R, RABEP2, RHAG, DOLK, HOXD11, DNAI2, FOXJ2, RLN2, GPR153, ZDHHC18, PIK3CB, SIDT2, NOX5, PDIA2, TFF3, VPS50, CTF1, ITGA2B, KMT2A, CEL, TECPR2, FOXO3, FCER1A, MCTP2,
ZBTB22, SLC9A6, RPS13, RUSC1, CLEC4A, FAAH, CKMT2, NCAPD3, TMEM161A, HAND2, EZH1, MFHAS1, TMCC1, ZNF839, PLXNA2, SAFB, RANBP3, TAL1, TLK2, INTS9, CCL5, RAB36, UBAP2, CDC42EP2, EDRF1,
JUN, AGPAT1, ABCC10, CSNK1G2, EXOSC10, ARHGAP1, UBE4A, BASP1, ATP2C1, TEK, MX2, TEC

Gene list: BRD-K46439376
